Almonertinib (hydrochloride)_Hs 766T
Homo sapiens, Harmonizome dataset Tahoe Therapeutics Tahoe 100M Perturbation Atlas

Almonertinib (hydrochloride) perturbation in Hs 766T cell line (Tahoe Therapeutics)

Set type: drug perturbation
Association: gene-drug perturbation associations by differential expression of gene following drug perturbation
Measurement: gene expression by RNA-seq

Increased expression (100):
- TIMP3 (TIMP metallopeptidase inhibitor 3)
- TPT1 (tumor protein, translationally-controlled 1)
- PALM2AKAP2 (PALM2 and AKAP2 fusion)
- MT2A (metallothionein 2A)
- INTS6 (integrator complex subunit 6)
- HSP90AA1 (heat shock protein 90 alpha family class A member 1)
- SLC35F3 (solute carrier family 35 member F3)
- B2M (beta-2-microglobulin)
- PDLIM5 (PDZ and LIM domain 5)
- MTSS1 (MTSS I-BAR domain containing 1)
- RPS12 (ribosomal protein S12)
- ANO1 (anoctamin 1)
- RASAL2 (RAS protein activator like 2)
- RPL35A (ribosomal protein L35a)
- RPS8 (ribosomal protein S8)
- EGR1 (early growth response 1)
- HIVEP3 (HIVEP zinc finger 3)
- RIGI (RNA sensor RIG-I)
- RPL37 (ribosomal protein L37)
- RPL37A (ribosomal protein L37a)
- RPS3 (ribosomal protein S3)
- POTEF (POTE ankyrin domain family member F)
- PDE4D (phosphodiesterase 4D)
- PLS3 (plastin 3)
- KCNMA1 (potassium calcium-activated channel subfamily M alpha 1)
- ALCAM (activated leukocyte cell adhesion molecule)
- RPS21 (ribosomal protein S21)
- MT1E (metallothionein 1E)
- HLA-B (major histocompatibility complex, class I, B)
- RPL11 (ribosomal protein L11)
- LMO7 (LIM domain 7)
- IFIT2 (interferon induced protein with tetratricopeptide repeats 2)
- BCAR3 (BCAR3 adaptor protein, NSP family member)
- ZSWIM6 (zinc finger SWIM-type containing 6)
- RPS13 (ribosomal protein S13)
- RCOR1 (REST corepressor 1)
- LRRFIP1 (LRR binding FLII interacting protein 1)
- RPLP2 (ribosomal protein lateral stalk subunit P2)
- PICALM (phosphatidylinositol binding clathrin assembly protein)
- HMGA2 (high mobility group AT-hook 2)
- LUZP1 (leucine zipper protein 1)
- LAMC2 (laminin subunit gamma 2)
- RPL26 (ribosomal protein L26)
- RPL12 (ribosomal protein L12)
- HIVEP2 (HIVEP zinc finger 2)
- SIK3 (SIK family kinase 3)
- RALY (RALY heterogeneous nuclear ribonucleoprotein)
- MACF1 (microtubule actin crosslinking factor 1)
- RPL34 (ribosomal protein L34)
- GBE1 (1,4-alpha-glucan branching enzyme 1)
- PMAIP1 (phorbol-12-myristate-13-acetate-induced protein 1)
- RPS25 (ribosomal protein S25)
- ZC3HAV1 (zinc finger CCCH-type containing, antiviral 1)
- CLIC4 (CLIC family member 4)
- RPL9 (ribosomal protein L9)
- AKAP13 (A-kinase anchoring protein 13)
- PODXL (podocalyxin like)
- MAP4K4 (mitogen-activated protein kinase kinase kinase kinase 4)
- IFI44L (interferon induced protein 44 like)
- RABGEF1 (RAB guanine nucleotide exchange factor 1)
- ECE1 (endothelin converting enzyme 1)
- RAB7A (RAB7A, member RAS oncogene family)
- GNB1 (G protein subunit beta 1)
- RABGAP1L (RAB GTPase activating protein 1 like)
- RPL36 (ribosomal protein L36)
- RPS19 (ribosomal protein S19)
- PRSS23 (serine protease 23)
- VCL (vinculin)
- CTBP2 (C-terminal binding protein 2)
- RPS24 (ribosomal protein S24)
- TBC1D8 (TBC1 domain family member 8)
- PITPNB (phosphatidylinositol transfer protein beta)
- SULF2 (sulfatase 2)
- IGF2 (insulin like growth factor 2)
- HIVEP1 (HIVEP zinc finger 1)
- DPYD (dihydropyrimidine dehydrogenase)
- RPL36A (ribosomal protein L36a)
- HERC4 (HECT and RLD domain containing E3 ubiquitin protein ligase 4)
- PLXNA2 (plexin A2)
- RPL17-C18orf32 (RPL17-C18orf32 readthrough)
- SEPTIN9 (septin 9)
- CDK6 (cyclin dependent kinase 6)
- ABTB2 (ankyrin repeat and BTB domain containing 2)
- KIAA1671 (KIAA1671)
- RPL31 (ribosomal protein L31)
- RPS17 (ribosomal protein S17)
- ACTN1 (actinin alpha 1)
- PCDH1 (protocadherin 1)
- ST3GAL6 (ST3 beta-galactoside alpha-2,3-sialyltransferase 6)
- SP100 (SP100 nuclear body protein)
- ITGA3 (integrin subunit alpha 3)
- RPL23 (ribosomal protein L23)
- IFI6 (interferon alpha inducible protein 6)
- CSTB (cystatin B)
- CSMD2 (CUB and Sushi multiple domains 2)
- MSN (moesin)
- ATP2B4 (ATPase plasma membrane Ca2+ transporting 4)
- BRIP1 (BRCA1 interacting DNA helicase 1)
- CD9 (CD9 molecule)
- RPL27A (ribosomal protein L27a)

Decreased expression (100):
FLNB TRIO NAMPT HSPA5 CLU NDRG1 MYOF AHNAK SULF1 MEF2A PHLDB2 OGA HSP90B1 ARFGEF2 CUL4B GOLGA4 CANX PGK1 DLG1 EMP1 MINDY2 CEMIP SCD EZR ITCH
ERC2 PJA2 KRT17 KIAA1217 RICTOR ADAMTS16 H1-0 SEC31A GPRC5A LMAN1 KDM3A ITGA6 NRG1 ETS1 CD99 PARP4 GAPDH ENO1 ANLN FOXO1 NPEPPS YWHAZ ARL6IP1 GLG1 AKAP9
HDLBP PDK3 DHRS3 COPB1 SBF2 ITGA2 ANKIB1 POLR2A SLC6A6 AP3B1 GARS1 SUCO ARHGEF10 RBM39 FN1 UBE2H ERO1A CALU TMSB4X LGR4 ITGBL1 APP METTL15 EPRS1 SQLE
SRP54 CALR ARHGAP29 PLAC8 COL17A1 LOXL2 RLF NEK7 ALDH3A1 MORF4L2 HELZ ANKH KDM5B COG5 PRELID2 COG6 YEATS2 GATA6 KRT6A EFHD2 KDM7A STC1 DDX17 AOPEP ESYT2
